LJP006 MCF7 24H-PF-562271-10
Homo sapiens, Enrichr library LINCS L1000 Chem Pert

Set type: genes differentially expressed after treatment with a drug or compound
Resource: https://clue.io/

Up-regulated or higher (119):
ALDH1A3, AMFR, ANOS1, ANXA1, APOE, AREG, ARHGEF4, ATF3, ATP5F1D, AXL, BBLN, BSG, CALD1, CAV2, CCL20, CCN1, CD81, CDH3, CLEC2B, COL10A1, COL1A2, COL6A2, COLEC12, COX7C, CP,
CRTAP, CSRP2, CSTA, CXCL8, DDX3Y, DHFR, DST, DUSP10, ECM1, EGR1, EIF5A, EPHX1, F3, FEZ1, FOLR1, FOS, FOSB, GAA, GADD45A, GBP1, GDI1, GPNMB, GPX1, GPX3, GSTP1,
GUK1, GUSBP3, H1-2, HBE1, HLA-B, HLA-C, HLA-DPA1, HLA-DQA1, HLA-F, HNRNPL, HS3ST1, HSD17B11, IER3, IFITM1, IGFBP3, IGFBP7, LDHB, LYN, MAFB, MAN2B1, MAOA, ME1, METRN, MGST3, MSN,
MSX1, MT1E, MXRA7, MZT2A, NDRG1, NDUFB2, NENF, NMU, NTS, NUPR1, PAK1, PDK4, PRAME, PRKAR2B, RAMP1, RETREG1, RGS1, RNASET2, SAT1, SCNN1A, SDC2, SERPINF1, SESN1, SKP1, SMYD3,
SNX10, SSR3, STC1, SUB1, TENT5A, THBS2, TIMP3, TIPARP, TNFAIP3, TPP1, TSPAN1, TSPAN7, TTC3, TUSC3, UQCR11, UQCRQ, WLS, ZDHHC11, ZNF91

Down-regulated or lower (81):
- ADGRG2 (adhesion G protein-coupled receptor G2)
- ALCAM (activated leukocyte cell adhesion molecule)
- APEX1 (apurinic/apyrimidinic endodeoxyribonuclease 1)
- ARMCX2 (armadillo repeat containing X-linked 2)
- ASF1A (anti-silencing function 1A histone chaperone)
- ASPM (assembly factor for spindle microtubules)
- ATMIN (ATM interactor)
- ATP1B1 (ATPase Na+/K+ transporting subunit beta 1)
- AURKA (aurora kinase A)
- B3GNT1
- BAG3 (BAG cochaperone 3)
- CALML5 (calmodulin like 5)
- CCNA2 (cyclin A2)
- CCNB2 (cyclin B2)
- CDC42EP3 (CDC42 effector protein 3)
- CENPA (centromere protein A)
- CKS2 (CDC28 protein kinase regulatory subunit 2)
- CREB1 (cAMP responsive element binding protein 1)
- CRNKL1 (crooked neck pre-mRNA splicing factor 1)
- CSTF1 (cleavage stimulation factor subunit 1)
- CYP1B1 (cytochrome P450 family 1 subfamily B member 1)
- DKK1 (dickkopf Wnt signaling pathway inhibitor 1)
- DLGAP5 (DLG associated protein 5)
- DLK1 (delta like non-canonical Notch ligand 1)
- DNAJB1 (DnaJ heat shock protein family (Hsp40) member B1)
- EFEMP1 (EGF-like fibulin extracellular matrix protein 1)
- FABP7 (fatty acid binding protein 7)
- FGFR2 (fibroblast growth factor receptor 2)
- FKBP14 (FKBP prolyl isomerase 14)
- GABRP (gamma-aminobutyric acid type A receptor subunit pi)
- GREB1 (growth regulating estrogen receptor binding 1)
- GSPT2 (G1 to S phase transition 2)
- H2AX (H2A.X variant histone)
- HSPA1A (heat shock protein family A (Hsp70) member 1A)
- HSPA8 (heat shock protein family A (Hsp70) member 8)
- HSPH1 (heat shock protein family H (Hsp110) member 1)
- ICAM2 (intercellular adhesion molecule 2)
- IGF1R (insulin like growth factor 1 receptor)
- IMP3 (IMP U3 small nucleolar ribonucleoprotein 3)
- JADE2 (jade family PHD finger 2)
- JCHAIN (joining chain of multimeric IgA and IgM)
- KEAP1 (kelch like ECH associated protein 1)
- KLHL21 (kelch like family member 21)
- KRT23 (keratin 23)
- LRIG1 (leucine rich repeats and immunoglobulin like domains 1)
- MCM10 (minichromosome maintenance 10 replication initiation factor)
- MELK (maternal embryonic leucine zipper kinase)
- MGAT2 (alpha-1,6-mannosyl-glycoprotein 2-beta-N-acetylglucosaminyltransferase)
- MSH6 (mutS homolog 6)
- MYBL1 (MYB proto-oncogene like 1)
- MYBPC1 (myosin binding protein C1)
- NEDD9 (neural precursor cell expressed, developmentally down-regulated 9)
- NET1 (neuroepithelial cell transforming 1)
- NOC3L (NOC3 like DNA replication regulator)
- NOL11 (nucleolar protein 11)
- NPY1R (neuropeptide Y receptor Y1)
- NRIP1 (nuclear receptor interacting protein 1)
- PARP2 (poly(ADP-ribose) polymerase 2)
- PBK (PDZ binding kinase)
- PCM1 (pericentriolar material 1)
- PLPP3 (phospholipid phosphatase 3)
- POLE2 (DNA polymerase epsilon 2, accessory subunit)
- SLC38A2 (solute carrier family 38 member 2)
- SUV39H1 (SUV39H1 histone lysine methyltransferase)
- TACSTD2 (tumor associated calcium signal transducer 2)
- TARP (TCR gamma alternate reading frame protein)
- TBL1XR1 (TBL1X/Y related 1)
- TFAP2C (transcription factor AP-2 gamma)
- TIMM9 (translocase of inner mitochondrial membrane 9)
- TLE1 (TLE family member 1, transcriptional corepressor)
- TM4SF1 (transmembrane 4 L six family member 1)
- TMX4 (thioredoxin related transmembrane protein 4)
- TNFRSF1A (TNF receptor superfamily member 1A)
- TSPYL5 (TSPY like 5)
- UBE2C (ubiquitin conjugating enzyme E2 C)
- USP7 (ubiquitin specific peptidase 7)
- UTP3 (UTP3 small subunit processome component)
- VCAM1 (vascular cell adhesion molecule 1)
- XBP1 (X-box binding protein 1)
- ZFP36L2 (ZFP36 like 2 zinc finger CCCH-type)
- ZNF217 (zinc finger protein 217)
